BE-70-YH17_10uM
Homo sapiens, Harmonizome dataset NIBR DRUG-seq U2OS MoA Box Gene Expression Profiles

Dose=10uM, LG 100268, Insulin Sensitizers;ABCA1 Expression Enhancers;Antiinflammatory Drugs;Retinoid RXR Agonists;Angiogenesis Inhibitors targeting RXRB, RXRG (Novartis, 3922)

Link: https://pubchem.ncbi.nlm.nih.gov/compound/3922
Set type: drug perturbation
Association: gene-drug perturbation associations by differential expression of gene following drug perturbation
Measurement: gene expression by RNA-seq

Increased expression (16):
- PPDPF (pancreatic progenitor cell differentiation and proliferation factor)
- SCD (stearoyl-CoA desaturase)
- RPL31 (ribosomal protein L31)
- ECH1 (enoyl-CoA hydratase 1)
- ANGPTL4 (angiopoietin like 4)
- ABCG1 (ATP binding cassette subfamily G member 1)
- LPCAT3 (lysophosphatidylcholine acyltransferase 3)
- SREBF1 (sterol regulatory element binding transcription factor 1)
- RPL18 (ribosomal protein L18)
- PGP (phosphoglycolate phosphatase)
- RPS28 (ribosomal protein S28)
- RACK1 (receptor for activated C kinase 1)
- COX8A (cytochrome c oxidase subunit 8A)
- RPL18A (ribosomal protein L18a)
- RPL36 (ribosomal protein L36)
- RPL37A (ribosomal protein L37a)

Decreased expression (21):
- HMGCS1 (3-hydroxy-3-methylglutaryl-CoA synthase 1)
- NFKBIA (NFKB inhibitor alpha)
- PKIB (cAMP-dependent protein kinase inhibitor beta)
- ATP6AP1 (ATPase H+ transporting accessory protein 1)
- LRRC8A (leucine rich repeat containing 8 VRAC subunit A)
- PTPRA (protein tyrosine phosphatase receptor type A)
- TMSB10 (thymosin beta 10)
- ANKRD17 (ankyrin repeat domain 17)
- MED8 (mediator complex subunit 8)
- PKN2 (protein kinase N2)
- GP6 (glycoprotein VI platelet)
- CPA5 (carboxypeptidase A5)
- HSPB2 (heat shock protein family B (small) member 2)
- NTM (neurotrimin)
- PLEK2 (pleckstrin 2)
- TAGLN (transgelin)
- PPP4R2 (protein phosphatase 4 regulatory subunit 2)
- GXYLT2 (glucoside xylosyltransferase 2)
- POLR2B (RNA polymerase II subunit B)
- GCFC2 (GC-rich sequence DNA-binding factor 2)
- RETREG3 (reticulophagy regulator family member 3)
